Gene set: CPC006 SNGM 6H-ag14361-25.0
Species: Homo sapiens
Database: Enrichr library LINCS L1000 Chem Pert
Set type: genes differentially expressed after treatment with a drug or compound
Resource: https://clue.io/

Up-regulated or higher (68):
- ATP6V0E1 (ATPase H+ transporting V0 subunit e1)
- C2orf72 (chromosome 2 open reading frame 72)
- EFR3B (EFR3 homolog B)
- FAIM (Fas apoptotic inhibitory molecule)
- AMACR (alpha-methylacyl-CoA racemase)
- ARHGAP28 (Rho GTPase activating protein 28)
- BET1 (Bet1 golgi vesicular membrane trafficking protein)
- DPYSL4 (dihydropyrimidinase like 4)
- PRKG1 (protein kinase cGMP-dependent 1)
- TOR1AIP1 (torsin 1A interacting protein 1)
- PLXNB2 (plexin B2)
- NRXN2 (neurexin 2)
- ASMT (acetylserotonin O-methyltransferase)
- DDB2 (damage specific DNA binding protein 2)
- CYP1A2 (cytochrome P450 family 1 subfamily A member 2)
- CD163 (CD163 molecule)
- IDS (iduronate 2-sulfatase)
- ATP2B1 (ATPase plasma membrane Ca2+ transporting 1)
- ADCK2 (aarF domain containing kinase 2)
- PPP6R1 (protein phosphatase 6 regulatory subunit 1)
- IL22RA1 (interleukin 22 receptor subunit alpha 1)
- INPP5B (inositol polyphosphate-5-phosphatase B)
- MIS18A (MIS18 kinetochore protein A)
- PDE4DIP (phosphodiesterase 4D interacting protein)
- ATP6V0A1 (ATPase H+ transporting V0 subunit a1)
- ARHGAP35 (Rho GTPase activating protein 35)
- ABCF3 (ATP binding cassette subfamily F member 3)
- ZWINT (ZW10 interacting kinetochore protein)
- NPM1 (nucleophosmin 1)
- ENTPD4 (ectonucleoside triphosphate diphosphohydrolase 4)
- ADAMTS8 (ADAM metallopeptidase with thrombospondin type 1 motif 8)
- BTBD7 (BTB domain containing 7)
- ACSBG1 (acyl-CoA synthetase bubblegum family member 1)
- NOL7 (nucleolar protein 7)
- FAM234B (family with sequence similarity 234 member B)
- ETHE1 (ETHE1 persulfide dioxygenase)
- TCF12 (transcription factor 12)
- PHC1 (polyhomeotic homolog 1)
- TMCO1 (transmembrane and coiled-coil domains 1)
- LAG3 (lymphocyte activating 3)
- RARB (retinoic acid receptor beta)
- PRY (PTPN13 like Y-linked)
- SLC1A4 (solute carrier family 1 member 4)
- ATP6V0C (ATPase H+ transporting V0 subunit c)
- C2orf68 (chromosome 2 open reading frame 68)
- ID4 (inhibitor of DNA binding 4)
- PTMA (prothymosin alpha)
- ART3 (ADP-ribosyltransferase 3 (inactive))
- PPFIBP2 (PPFIB scaffold protein 2)
- DRD3 (dopamine receptor D3)
- ID3 (inhibitor of DNA binding 3)
- NAV2 (neuron navigator 2)
- BAZ2A (bromodomain adjacent to zinc finger domain 2A)
- KAT7 (lysine acetyltransferase 7)
- EPS15 (epidermal growth factor receptor pathway substrate 15)
- KLK8 (kallikrein related peptidase 8)
- PPIA (peptidylprolyl isomerase A)
- ACKR4 (atypical chemokine receptor 4)
- ATP2A3 (ATPase sarcoplasmic/endoplasmic reticulum Ca2+ transporting 3)
- PRPH (peripherin)
- PNLIPRP2 (pancreatic lipase related protein 2 (gene/pseudogene))
- MAP3K3 (mitogen-activated protein kinase kinase kinase 3)
- INHBE (inhibin subunit beta E)
- NR4A2 (nuclear receptor subfamily 4 group A member 2)
- GM2A (ganglioside GM2 activator)
- AMDHD2 (amidohydrolase domain containing 2)
- SH3BP5 (SH3 domain binding protein 5)
- FZD1 (frizzled class receptor 1)

Down-regulated or lower (82):
- CBLB (Cbl proto-oncogene B)
- MBOAT7 (membrane bound acylglycerophosphatidylinositol O-acyltransferase MBOAT7)
- DNAJC4 (DnaJ heat shock protein family (Hsp40) member C4)
- ICAM3 (intercellular adhesion molecule 3)
- RAB3GAP1 (RAB3 GTPase activating protein catalytic subunit 1)
- HNRNPH2 (heterogeneous nuclear ribonucleoprotein H2)
- GNPDA1 (glucosamine-6-phosphate deaminase 1)
- HLF (HLF transcription factor, PAR bZIP family member)
- HEMK1 (HemK methyltransferase 1, mitochondrial release factors N(5)-glutamine)
- DDR2 (discoidin domain receptor tyrosine kinase 2)
- CCDC33 (coiled-coil domain containing 33)
- CHEK1 (checkpoint kinase 1)
- CBR3 (carbonyl reductase 3)
- PTK2B (protein tyrosine kinase 2 beta)
- DDX4 (DEAD-box helicase 4)
- TBPL1 (TATA-box binding protein like 1)
- DKFZP434A062 (uncharacterized LOC26102)
- FRAT1 (FRAT regulator of Wnt signaling pathway 1)
- CAPRIN1 (cell cycle associated protein 1)
- ZNF586 (zinc finger protein 586)
- CRCT1 (cysteine rich C-terminal 1)
- COPS8 (COP9 signalosome subunit 8)
- EML3 (EMAP like 3)
- ELAVL1 (ELAV like RNA binding protein 1)
- BSPRY (B-box and SPRY domain containing)
- ADAM22 (ADAM metallopeptidase domain 22)
- CREB1 (cAMP responsive element binding protein 1)
- ABCC6 (ATP binding cassette subfamily C member 6)
- EIF3B (eukaryotic translation initiation factor 3 subunit B)
- FBXO9 (F-box protein 9)
- ARL15 (ARF like GTPase 15)
- CCHCR1 (coiled-coil alpha-helical rod protein 1)
- EHD1 (EH domain containing 1)
- EVL (Enah/Vasp-like)
- ADAM23 (ADAM metallopeptidase domain 23)
- CCKBR (cholecystokinin B receptor)
- FGF18 (fibroblast growth factor 18)
- SATB1 (SATB homeobox 1)
- INPP1 (inositol polyphosphate-1-phosphatase)
- CCDC40 (coiled-coil domain 40 molecular ruler complex subunit)
- ATP2B2 (ATPase plasma membrane Ca2+ transporting 2)
- CRYZ (crystallin zeta)
- MRPS2 (mitochondrial ribosomal protein S2)
- HLTF (helicase like transcription factor)
- DNAJC12 (DnaJ heat shock protein family (Hsp40) member C12)
- BECN1 (beclin 1)
- ATP6V1E1 (ATPase H+ transporting V1 subunit E1)
- LAGE3 (L antigen family member 3)
- NREP (neuronal regeneration related protein)
- ALDH1B1 (aldehyde dehydrogenase 1 family member B1)
- PPP1R14B (protein phosphatase 1 regulatory inhibitor subunit 14B)
- PI3 (peptidase inhibitor 3)
- COPE (coat protein complex I subunit epsilon)
- BABAM2 (BRISC and BRCA1 A complex member 2)
- BCAR3 (BCAR3 adaptor protein, NSP family member)
- SOX11 (SRY-box transcription factor 11)
- GTF3C5 (general transcription factor IIIC subunit 5)
- DEGS1 (delta 4-desaturase, sphingolipid 1)
- MSX1 (msh homeobox 1)
- STAT5B (signal transducer and activator of transcription 5B)
- ASRGL1 (asparaginase and isoaspartyl peptidase 1)
- C6orf62 (chromosome 6 open reading frame 62)
- CACNB1 (calcium voltage-gated channel auxiliary subunit beta 1)
- CLDN5 (claudin 5)
- CTNNA1 (catenin alpha 1)
- FOXJ2 (forkhead box J2)
- CAPNS1 (calpain small subunit 1)
- XPNPEP3 (X-prolyl aminopeptidase 3)
- IPO13 (importin 13)
- GPM6A (glycoprotein M6A)
- IL6ST (interleukin 6 cytokine family signal transducer)
- IGHM (immunoglobulin heavy constant mu)
- PRDX6 (peroxiredoxin 6)
- LAMA3 (laminin subunit alpha 3)
- FKBP4 (FKBP prolyl isomerase 4)
- NUSAP1 (nucleolar and spindle associated protein 1)
- VEGFA (vascular endothelial growth factor A)
- GGCX (gamma-glutamyl carboxylase)
- EP300 (EP300 lysine acetyltransferase)
- ATP6V1D (ATPase H+ transporting V1 subunit D)
- GAP43 (growth associated protein 43)
- CDK5R1 (cyclin dependent kinase 5 regulatory subunit 1)
